# fenofibrate-2401

Organism: Homo sapiens
Source: Harmonizome dataset CMAP Signatures of Differentially Expressed Genes for Small Molecules
Set type: small molecule perturbation
Association: gene-small molecule associations by differential expression of gene following small molecule perturbation
Measurement: gene expression by microarray

Increased expression (99):
- EEF2KMT (eukaryotic elongation factor 2 lysine methyltransferase)
- ZNF695 (zinc finger protein 695)
- GRTP1 (growth hormone regulated TBC protein 1)
- ROCK2 (Rho associated coiled-coil containing protein kinase 2)
- C1QTNF3 (C1q and TNF related 3)
- ALDH4A1 (aldehyde dehydrogenase 4 family member A1)
- PPP5C (protein phosphatase 5 catalytic subunit)
- PRDM1 (PR/SET domain 1)
- IL27RA (interleukin 27 receptor subunit alpha)
- WIPI1 (WD repeat domain, phosphoinositide interacting 1)
- TNFSF18 (TNF superfamily member 18)
- HOXA1 (homeobox A1)
- SAT1 (spermidine/spermine N1-acetyltransferase 1)
- RGS3 (regulator of G protein signaling 3)
- ZBTB33 (zinc finger and BTB domain containing 33)
- SMAD3 (SMAD family member 3)
- IRS1 (insulin receptor substrate 1)
- ZC3H7B (zinc finger CCCH-type containing 7B)
- AFF2 (ALF transcription elongation factor 2)
- PBXIP1 (PBX homeobox interacting protein 1)
- PDE1B (phosphodiesterase 1B)
- BORCS6 (BLOC-1 related complex subunit 6)
- MDM2 (MDM2 proto-oncogene)
- CLDN3 (claudin 3)
- MCPH1 (microcephalin 1)
- TRPV5 (transient receptor potential cation channel subfamily V member 5)
- ULK2 (unc-51 like autophagy activating kinase 2)
- ITGAM (integrin subunit alpha M)
- ALDOB (aldolase, fructose-bisphosphate B)
- SCAMP5 (secretory carrier membrane protein 5)
- IZUMO4 (IZUMO family member 4)
- MOB3B (MOB kinase activator 3B)
- PODNL1 (podocan like 1)
- TAF1 (TATA-box binding protein associated factor 1)
- STS (steroid sulfatase)
- CHRNA2 (cholinergic receptor nicotinic alpha 2 subunit)
- EPN2 (epsin 2)
- CD22 (CD22 molecule)
- SHOX2 (SHOX homeobox 2)
- C1QTNF1 (C1q and TNF related 1)
- PRKCZ (protein kinase C zeta)
- EXTL3 (exostosin like glycosyltransferase 3)
- SOX30 (SRY-box transcription factor 30)
- INPP5D (inositol polyphosphate-5-phosphatase D)
- MAPK8 (mitogen-activated protein kinase 8)
- TAPBP (TAP binding protein)
- ALDH3B1 (aldehyde dehydrogenase 3 family member B1)
- PPP1R13L (protein phosphatase 1 regulatory subunit 13 like)
- FLRT2 (fibronectin leucine rich transmembrane protein 2)
- RNGTT (RNA guanylyltransferase and 5'-phosphatase)
- GPR153 (G protein-coupled receptor 153)
- PDK4 (pyruvate dehydrogenase kinase 4)
- SIGLEC8 (sialic acid binding Ig like lectin 8)
- TRIM62 (tripartite motif containing 62)
- OCA2 (OCA2 melanosomal transmembrane protein)
- VPS9D1 (VPS9 domain containing 1)
- ATP9B (ATPase phospholipid transporting 9B)
- OR1G1 (olfactory receptor family 1 subfamily G member 1)
- MTUS1 (microtubule associated scaffold protein 1)
- MNMIP1 (manchette microtubule inner protein 1)
- GNRH1 (gonadotropin releasing hormone 1)
- CCDC82 (coiled-coil domain containing 82)
- BAGE (B melanoma antigen)
- PAOX (polyamine oxidase)
- SHMT1 (serine hydroxymethyltransferase 1)
- DSCAM (DS cell adhesion molecule)
- CSNK1E (casein kinase 1 epsilon)
- GOSR2 (golgi SNAP receptor complex member 2)
- IL11 (interleukin 11)
- ITIH2 (inter-alpha-trypsin inhibitor heavy chain 2)
- CCT8 (chaperonin containing TCP1 subunit 8)
- FGF22 (fibroblast growth factor 22)
- DBT (dihydrolipoamide branched chain transacylase E2)
- PSD3 (pleckstrin and Sec7 domain containing 3)
- HSD17B6 (hydroxysteroid 17-beta dehydrogenase 6)
- SLC12A4 (solute carrier family 12 member 4)
- STBD1 (starch binding domain 1)
- KCND3 (potassium voltage-gated channel subfamily D member 3)
- NUMA1 (nuclear mitotic apparatus protein 1)
- PTCRA (pre T cell antigen receptor alpha)
- RCE1 (Ras converting CAAX endopeptidase 1)
- ADORA1 (adenosine A1 receptor)
- CD58 (CD58 molecule)
- ATXN2L (ataxin 2 like)
- GALNT10 (polypeptide N-acetylgalactosaminyltransferase 10)
- COL15A1 (collagen type XV alpha 1 chain)
- TNPO2 (transportin 2)
- ING2 (inhibitor of growth family member 2)
- ANK2 (ankyrin 2)
- LILRA6 (leukocyte immunoglobulin like receptor A6)
- GSDME (gasdermin E)
- POU2F2 (POU class 2 homeobox 2)
- ATP9A (ATPase phospholipid transporting 9A)
- ZNF688 (zinc finger protein 688)
- PKD2L2 (polycystin 2 like 2, transient receptor potential cation channel)
- EED (embryonic ectoderm development)
- ZSCAN18 (zinc finger and SCAN domain containing 18)
- COL9A2 (collagen type IX alpha 2 chain)
- YIPF4 (Yip1 domain family member 4)

Decreased expression (98):
KIAA0753 NIPAL2 CRY2 ZNF480 ABCA5 RAD54L2 ATAD5 GIPC1 DDN PADI1 INPP4B CIDEC MAP3K2 GIT1 AVPI1 BRAF H2AC14 PRKG2 STX17 SLC29A3 ZNF552 STEEP1 FAM184A SETD1A USP27X
FCHO1 GRIP2 NPFFR1 MILR1 ARID3A BHLHE41 TRIM45 TMEM185B SNAPC2 SLC22A14 SSTR5 MEGF8 CNPY4 BPHL CAPN15 DEPTOR ZNF428 ICAM4 TRPV1 LSM14B CCDC71 NLK H4C11 ZNF408 TRAIP
MTMR12 LDAF1 IL18 DNAL4 C14orf93 SIL1 SULT1B1 PMCH FZD2 PYCR3 PCDH12 TM7SF2 SEMA4D NAA80 CRYL1 TRIM9 COLEC10 BLVRB CDH10 PODXL2 STUM NTSR1 NT5M C22orf46P ODF2
MLYCD GPRIN2 CCDC85C MAP6D1 FAM50B BCORL1 ATP7B BAG4 TMUB2 ANO10 FES TMEM127 BIK MLLT11 ZNF324 MTA2 ABTB2 GAMT TTPAL PREX2 ASB7 DEPDC5 STAG3
